# LJP005 MCF10A 24H-neratinib-0.04

Organism: Homo sapiens
Source: Enrichr library LINCS L1000 Chem Pert
Set type: genes differentially expressed after treatment with a drug or compound
Resource: https://clue.io/

Up-regulated or higher (123):
- ABHD4 (abhydrolase domain containing 4, N-acyl phospholipase B)
- ACKR3 (atypical chemokine receptor 3)
- ADCY9 (adenylate cyclase 9)
- ADGRE5 (adhesion G protein-coupled receptor E5)
- ADM (adrenomedullin)
- AGR2 (anterior gradient 2, protein disulphide isomerase family member)
- AKR1C1 (aldo-keto reductase family 1 member C1)
- AKR1C2 (aldo-keto reductase family 1 member C2)
- AKR1C3 (aldo-keto reductase family 1 member C3)
- ALDH1A1 (aldehyde dehydrogenase 1 family member A1)
- ALDH3A1 (aldehyde dehydrogenase 3 family member A1)
- ALDH3A2 (aldehyde dehydrogenase 3 family member A2)
- ATP2B1 (ATPase plasma membrane Ca2+ transporting 1)
- ATP2B4 (ATPase plasma membrane Ca2+ transporting 4)
- BLVRB (biliverdin reductase B)
- BPIFA1 (BPI fold containing family A member 1)
- BST2 (bone marrow stromal cell antigen 2)
- BTG1 (BTG anti-proliferation factor 1)
- C1R (complement C1r)
- C1S (complement C1s)
- C3 (complement C3)
- CA12 (carbonic anhydrase 12)
- CAPN1 (calpain 1)
- CCN5 (cellular communication network factor 5)
- CD24 (CD24 molecule)
- CEBPA (CCAAT enhancer binding protein alpha)
- CFB (complement factor B)
- CFD (complement factor D)
- CHRDL1 (chordin like 1)
- CLDN3 (claudin 3)
- CLU (clusterin)
- CP (ceruloplasmin)
- CRIP1 (cysteine rich protein 1)
- CRYAB (crystallin alpha B)
- CTSD (cathepsin D)
- CXCL5 (C-X-C motif chemokine ligand 5)
- CYP4B1 (cytochrome P450 family 4 subfamily B member 1)
- DCN (decorin)
- DDR1 (discoidin domain receptor tyrosine kinase 1)
- DEFB1 (defensin beta 1)
- DMBT1 (deleted in malignant brain tumors 1)
- E2F2 (E2F transcription factor 2)
- EFEMP1 (EGF-like fibulin extracellular matrix protein 1)
- EFNA1 (ephrin A1)
- EIF2S3 (eukaryotic translation initiation factor 2 subunit gamma)
- ELF1 (E74 like ETS transcription factor 1)
- ERAP1 (endoplasmic reticulum aminopeptidase 1)
- FBLN1 (fibulin 1)
- FGB (fibrinogen beta chain)
- FGG (fibrinogen gamma chain)
- FMO2 (flavin containing dimethylaniline monoxygenase 2)
- GAA (alpha glucosidase)
- GLUL (glutamate-ammonia ligase)
- GPNMB (glycoprotein nmb)
- GSN (gelsolin)
- GSTK1 (glutathione S-transferase kappa 1)
- H2BC12 (H2B clustered histone 12)
- HBB (hemoglobin subunit beta)
- HMGN3 (high mobility group nucleosomal binding domain 3)
- HSPB8 (heat shock protein family B (small) member 8)
- ID2 (inhibitor of DNA binding 2)
- IDO1 (indoleamine 2,3-dioxygenase 1)
- IFITM1 (interferon induced transmembrane protein 1)
- IL6R (interleukin 6 receptor)
- JUND (JunD proto-oncogene, AP-1 transcription factor subunit)
- KIT (KIT proto-oncogene, receptor tyrosine kinase)
- KLHL24 (kelch like family member 24)
- KRT13 (keratin 13)
- KRT19 (keratin 19)
- KRT8 (keratin 8)
- KYNU (kynureninase)
- LCN2 (lipocalin 2)
- LDOC1 (LDOC1 regulator of NFKB signaling)
- LOC100505650
- MECOM (MDS1 and EVI1 complex locus)
- MME (membrane metalloendopeptidase)
- MUC1 (mucin 1, cell surface associated)
- MXRA5 (matrix remodeling associated 5)
- NDRG1 (N-myc downstream regulated 1)
- NUPR1 (nuclear protein 1, transcriptional regulator)
- OSR2 (odd-skipped related transciption factor 2)
- P4HTM (prolyl 4-hydroxylase, transmembrane)
- PCOLCE2 (procollagen C-endopeptidase enhancer 2)
- PIK3R1 (phosphoinositide-3-kinase regulatory subunit 1)
- PLAAT4 (phospholipase A and acyltransferase 4)
- PLCB1 (phospholipase C beta 1)
- PLPP2 (phospholipid phosphatase 2)
- PPL (periplakin)
- PRKCH (protein kinase C eta)
- PROM1 (prominin 1)
- PSCA (prostate stem cell antigen)
- PTN (pleiotrophin)
- PTPRC (protein tyrosine phosphatase receptor type C)
- RARRES1 (retinoic acid receptor responder 1)
- RBKS (ribokinase)
- RPL31 (ribosomal protein L31)
- S100A4 (S100 calcium binding protein A4)
- SCNN1A (sodium channel epithelial 1 subunit alpha)
- SEL1L3 (SEL1L family member 3)
- SELENBP1 (selenium binding protein 1)
- SERPINA3 (serpin family A member 3)
- SERPINF1 (serpin family F member 1)
- SLC22A5 (solute carrier family 22 member 5)
- SLC39A8 (solute carrier family 39 member 8)
- SLC6A8 (solute carrier family 6 member 8)
- SOD2 (superoxide dismutase 2)
- SPATA20 (spermatogenesis associated 20)
- SSPN (sarcospan)
- STC1 (stanniocalcin 1)
- SULT1A1 (sulfotransferase family 1A member 1)
- SYNE2 (spectrin repeat containing nuclear envelope protein 2)
- TATDN2 (TatD DNase domain containing 2)
- TCIM (transcriptional and immune response regulator)
- TMT1A (thiol methyltransferase 1A)
- TNFAIP2 (TNF alpha induced protein 2)
- TPD52L1 (TPD52 like 1)
- TRIM29 (tripartite motif containing 29)
- TSC22D3 (TSC22 domain family member 3)
- TTC28 (tetratricopeptide repeat domain 28)
- TXNIP (thioredoxin interacting protein)
- VAV3 (vav guanine nucleotide exchange factor 3)
- WFDC2 (WAP four-disulfide core domain 2)
- ZFP36L2 (ZFP36 like 2 zinc finger CCCH-type)

Down-regulated or lower (126):
AKAP12 ANXA3 ASPM AURKA AURKB AZGP1 BIRC5 BUB1 CCN1 CCNA2 CCNB2 CCNF CDC20 CDC25A CDC6 CDCA4 CDK1 CDKN3 CENPA CENPF CENPU CEP55 CLC CLTA COTL1
CSE1L CTNND1 CXCL14 CXCL8 DDAH1 DKK1 DLC1 DLGAP5 DNAJC9 DTL DUSP4 DUSP6 EZH2 FANCG FEN1 FN1 FOSL1 FSCN1 FST GAL GINS1 GINS2 H2AX H4C3 HBEGF
HJURP HMGA1 HMGA2 HMGB2 HMMR HSPD1 IGKC ILF2 INHBA KIF11 KIF14 KIF20A KPNA2 LBR LIG1 MAD2L1 MAP4K4 MCM10 MCM2 MCM3 MCM5 MCM6 MCM7 MELK MKI67
MYBL2 MYBPC1 NAV3 NCAPG NDC80 NEFH NPTX2 NRG1 NUSAP1 PCLAF PCSK1 PGAM1 PHLDA1 PHLDA2 PIMREG PLK1 POLE2 POSTN PRC1 PRSS3 PTPRN2 RAC2 RACGAP1 RANBP1 RFC2
RFTN1 RGS4 RPS4Y1 RRM2 SLC20A1 SMC4 SNAP25 SPP1 STMN1 STOML2 THBS1 TMEM97 TMPO TMSB15A TMX2 TOP2A TPX2 TUBB2A TUBB3 TUBB4B TUBB6 TYMS UBE2C UBE2S YKT6
ZWINT
